Gene set: A549 BMS-265246 10NM 24H
Species: Homo sapiens
Database: Enrichr library Sciplex Drug Perturbation Signatures 2025
Set type: genes differentially expressed after treatment with a drug or compound
Resource: https://jaspar.elixir.no/

Up-regulated or higher (498):
ABCC1 ABCC2 ABCF2 ABCG2 ABTB3 ACIN1 ACTN4 ACTR2 ADAM9 AHCY AHCYL1 AKR1B1 AKR1B10 AKR1C1 AKR1C2 AKR1C3 ALDH1A1 ALDH3A2 ALG3 ALKBH5 ANKRD11 ANKRD17 ANKRD30A ANKS3 ANKUB1
ANXA1 ANXA11 AOPEP AP2A2 APRT AREG ARHGAP18 ARHGAP35 ARHGAP42 ARHGAP5 ARK2N ARL6IP1 ARMH3 ARPC4-TTLL3 ASCC3 ASPM ASTN2 ATM ATP1B1 ATRAID AURKA B4GALT4 B4GALT5 BBX BCL2L1
BICD2 BICDL1 BIRC5 BNC2 BOD1L1 BRCC3 BRD4 BRI3BP BSG BTN3A3 C5 CALD1 CALR CAMK2D CAVIN1 CCDC57 CCND3 CDC27 CDC42BPA CDC50A CEMIP2 CENPE CENPF CEP135 CHCHD3
CHST11 CHURC1 CINP CLPB CNNM1 CNTN1 COPB1 COPE COX8A CPA6 CPNE4 CRLF3 CSNK1G3 CSTF3 CTCF CTDSP1 CUL1 CUL5 CYB561A3 CYBA DCBLD2 DDX23 DDX56 DHCR7 DHX29
DIAPH2 DNAH14 DNAJC10 DNAJC11 DNAJC5 DOCK5 DZANK1 EBF1 ECH1 EDF1 EGLN1 EIF1 EIF2AK1 EIF2AK4 EIF3E EIF3H EIF4G2 EIF5AL1 EIF5B EIF6 ELF3 ELOVL1 EMC10 ENO1 ENO3
ENY2 EP300 EP400 EPB41L1 EPB41L4A EPDR1 EPHX1 ERC2 ESF1 ETFA EVA1C EVI5 EXOC4 EXOC6B FADS2 FAM174C FARP1 FAT1 FBL FBXL20 FER FERMT2 FGF13 FGFR4 FLII
FNBP1L FUCA2 FUS GAB2 GABRB3 GALNT11 GAPDH GCNT2 GCNT3 GDI2 GFM1 GLRX3 GLS2 GM2A GMDS GMEB1 GNAS GNPTAB GOLGA4 GPC6 GPHN GPX2 GRAMD1B GRIN2B GRINA
GSTCD GTF3C1 GTF3C6 GULP1 HACD2 HCFC1 HECTD1 HECW1 HIF1A HMMR HOOK3 HP1BP3 HPCAL1 HSF1 HSP90AA1 HSP90AB1 HSPA1A HSPD1 IFRD1 IGBP1 IGF2R IGFBP4 IGSF1 INHBB IP6K2
IPO5 IQGAP2 IRAK1 IRF2BP2 ITGB5 ITPK1 ITPRIPL2 JAK1 KANK1 KATNBL1 KCTD9 KDM6A KHDC4 KIAA0753 KIF14 KIF18A KIF21A KIF3B KIF4A KLHDC4 KPNB1 KRI1 KRIT1 KRT18 KRT7
KRT8 KRT81 LACTB2 LARP1 LDLRAD3 LIMS1 LOC112694756 LPCAT3 LPP LRP5 LRRK2 LTBR LURAP1L MAD1L1 MAK16 MAP2K5 MAP3K21 MAP7 MAPKAP1 MARK2 MAST4 MCM5 MGAT5 MGME1 MGST1
MINK1 MKI67 MKLN1 MORC4 MPG MPRIP MROH1 MRPL13 MRPL41 MRPL58 MRPS34 MTCL1 MTUS1 MTX2 MYH9 MYO10 MYO5C MZT2B NAA50 NACC1 NBAS NBDY NDUFB9 NDUFS1 NEBL
NEIL3 NEMF NFIB NIPSNAP1 NKTR NLGN4Y NOLC1 NONO NQO2 NRBP1 NRCAM NSFL1C NT5C2 NUDC NUP214 NUP35 OSBPL8 OSMR OST4 PARD6B PARN PCDH9 PCYT1A PDE4D PDZD8
PEBP1 PERP PFN1 PGLS PHF6 PIAS2 PIBF1 PIGN PIR PKM PLCXD3 PLPP2 PLSCR1 PNN PNO1 POLK PPIB PPP1CA PPP1R12A PPP4R3B PRAG1 PRICKLE2 PRKACB PRR11 PRRC2C
PTMA PTP4A1 PTPRA PTPRM PUS7 PYGB RAB11A RAB33B RAB7A RABL6 RANBP2 RANBP3 RAP1A RBFOX3 RBM10 RBM4 REEP3 RFX7 RHBDD1 RHBDD3 RLIM RNASE1 RNASEH1 RNF215 RNF217
RNF4 RNF40 RPL27A RPL36A RPL37A RPL39 RPS14 RPS21 RPS29 RPS6KC1 RXYLT1 S100A6 SCAF1 SCAMP2 SCAP SCD SCFD2 SDC1 SDF4 SEMA3C SENP6 SEPTIN10 SESN3 SETD3 SETX
SF3A3 SFRP1 SH3KBP1 SHARPIN SHTN1 SIK3 SLC22A23 SLC31A1 SLC35F3 SLC35F6 SLC38A10 SLIRP SLX4IP SMAD6 SMC3 SMC4 SMC6 SMIM15 SMIM44 SMOX SMYD3 SNF8 SNRPB SNX29 SON
SOX9 SPECC1 SPOP SRC SRP54 SS18L1 STAT6 STIM1 STK38 STT3B STXBP1 STYXL1 SURF4 SYCP2 SYNGAP1 SYNGR2 SYT1 TAC4 TACC1 TACC2 TACR1 TAF2 TAF3 TARS2 TBC1D14
TBC1D2B TBC1D4 TBC1D9 TCTN3 TENM3 TFAP2A TFAP2C THSD7A TIMM17B TK1 TKT TM4SF1 TMBIM6 TMCC1 TMEM209 TMEM37 TMEM97 TMSB10 TMTC2 TMX2 TNPO1 TNS4 TOPBP1 TPD52L1 TPI1
TPR TRAM1 TRAPPC10 TRAPPC9 TRIM28 TSEN2 TSKU TUBB TUBGCP2 TUFM TULP3 U2SURP UBAP1 UBASH3B UBC UBXN4 UGDH UQCRC1 UQCRQ USP14 USP21 USP9X VAV3 VMP1 VOPP1
VPS72 VWA8 WDR7 WNK1 WNT7B WWTR1 XRCC6 YTHDC2 YWHAB YY1 ZBTB10 ZBTB11 ZBTB7A ZCRB1 ZFP36L2 ZHX3 ZMAT4 ZNF367 ZNF483 ZNF618 ZNF704 ZNRF3 ZYG11B

Down-regulated or lower (500):
NSD2, PTBP3, VPS54, SELENOO, STAT3, TNRC18, PLD3, SQSTM1, OLA1, CD63, PER2, PPP2R2A, EEF1D, NRDC, CLU, CEP20, KLHL5, PMEPA1, TBC1D8, CTBP2, ANKRD52, POLR1A, KMT5B, RRBP1, MNAT1,
NPAS2, ZKSCAN1, VEZT, GBE1, WWOX, SEC11A, P3H4, UBA2, RPS11, MAP4K4, KANSL1, ABI2, SKA2, CEP95, PTBP1, SREBF1, UBR3, EEF2K, FGD6, ATXN10, ZBTB20, BMPR1B, RBM6, HNRNPC, XPO1,
NEDD4, FAM107B, MCU, ZNF532, USP8, SLC25A13, ANKS1B, LIMD1, NUCB2, CPLANE1, SLC39A6, WDR59, GPRC5A, SREK1, USP37, FNDC3B, GTF2IRD1, CAMSAP2, IL1R1, ZNF780B, MAP4K3, DDAH1, SHLD2, NUFIP2, ECE1,
AGAP1, RHOA, TRIM33, UBE2E2, PI4KA, PIK3C2A, RNF213, ORAI2, THRB, CORO1C, SBF2, MEF2A, NCOA6, IDE, DHX9, ARIH1, LAMA5, TRA2A, WWC1, YWHAG, WIPF1, TET3, FCGBP, SHANK2, ARHGEF28,
HNRNPL, KYNU, STAT1, APPBP2, AK1, HIPK3, FTL, EZR, ZMYND11, SLC25A43, PLEKHA5, BIRC6, TFPI, POLR2A, PDIA6, GLDC, SPAG7, CDKAL1, SPRED2, PRKAG2, RAP1GAP2, BMPR2, RPS3, DUSP16, MRPL48,
SH3D19, ZBTB1, PTPRF, SOS1, CASTOR2, SLC3A2, PPP4R1, CP, TOP2A, PPP1R21, TJP1, TRPM7, GPRIN3, EXT2, KIF20B, RIN2, CDK13, USP53, JMJD1C, AATF, AGO2, ITGA3, STIL, CDC42SE2, FN1,
MYO1D, ZMYM2, HDGFL3, NECTIN2, ARPC2, ABR, USP36, CACNA1D, LNPEP, SERINC1, ERRFI1, SFXN5, TNRC6B, DENND1A, ABCD3, RASSF3, KIF13A, ADIPOR2, MUC5AC, ECPAS, TXNRD1, AKT3, TANC2, CD44, FAF1,
KLF5, ITCH, CRIM1, RHEB, RPL15, TPCN1, ASH1L, CNOT10, SERPINE1, PTCD3, ETNK1, SMAD2, FBXL18, ATP2A2, ALDH3B1, BRIP1, PRPF38B, ARF4, SEPTIN9, ACTG1, ZSWIM6, LMNA, MUC5B, CENATAC, ITGB1,
IARS1, CMSS1, ALDH3A1, TOP6BL, GATAD2B, GSR, ABTB2, USP7, RPL11, MED13L, GOSR1, COPA, PARD3B, MAP3K13, BRCA1, LDLR, ERBB3, UBE2E1, ATE1, CHUK, SLC25A37, WDR12, PLEKHA1, NOSTRIN, SLTM,
RAB3GAP1, PMM2, PHKB, TMED10, MORF4L1, TP53, GAK, ARHGAP26, MAP2K4, VPS13B, RPS8, PLEKHG2, ABCB7, MBD5, AHNAK, MLLT3, GGNBP2, RBM39, ZNF710, AHNAK2, HOMER2, POLR1B, LTBP1, TTC28, ANXA4,
NBR1, ELF2, DCAKD, AGR2, SSH2, ZNF609, GNAQ, FGG, PWP1, CCSER2, SLC38A2, YWHAQ, RHPN2, VIM, RNF130, ZNF652, IPO9, CAMK1D, MACF1, HERC1, SAMD1, LPGAT1, UBE2G1, EFNA5, ATG7,
SLC2A3, KAT6A, FOSL1, ANP32B, CTNND1, SEPTIN6, DAPK1, ARID2, RAB1A, LLGL2, TMOD3, DYNLT1, BTF3L4, UBE2D3, TRAF3, GCLC, NCOR2, PPP6R3, ZNF146, ZFAND3, RPS5, PIN4, THSD4, OGA, LUC7L3,
D2HGDH, PTK2, RGS17, ZCCHC7, ABCC3, NLN, PTGES2, LRRFIP1, ACSL3, GNPDA1, KIF16B, CD46, RPL13A, PDE8A, RPL18, PARD3, NPM1, HM13, SMURF1, SEC31A, MAP3K2, C2CD5, TTC27, KIAA1549, CD55,
PDK4, PAPPA, PDE3A, EEF2, ARFGEF1, EFL1, ACTN1, PUM1, CATSPERB, LGR4, YIPF4, FOXN3, PPP2R5E, VPS13A, HNRNPU, FANCI, PPM1G, RPLP0, IPO7, TCF12, MAP3K14, PLEC, DNAAF9, ACAP2, ZNF33A,
PRKCSH, STK24, RPS19, GFPT1, SYNRG, SREBF2, SPRED1, AMBRA1, INTS7, VDAC2, SRRM2, ARHGAP12, KIAA0319L, IST1, NR4A1, KPNA6, VCL, PLS1, PDE10A, PABPC1, NQO1, ZRANB2, EHBP1, CALU, TRIM9,
SYNE1, GRIPAP1, MFHAS1, SETD5, OPHN1, IMMP2L, ADAM17, CRTC3, RNASE12, DIP2B, FAM222B, NRP1, SPAG9, CD151, TNRC6A, NCOA3, TLK1, PRR14L, FGA, KIF1B, DNAJC9, PRPF8, RPS27, BASP1, RNF13,
KIAA0319, SPG11, IGF1R, JARID2, ZBTB4, MB21D2, RUFY1, TPST1, PACS1, LIMCH1, AAK1, KIF13B, NR6A1, DDB2, HSP90B1, TMEM65, BCAS3, ACACA, IQGAP1, MUSK, GRAMD1A, KLHDC10, UBXN2A, SLC35F5, DENND5B,
TNFRSF10B, EML4, SVIL, PTPRG, RIOK3, METTL16, NEK9, RAP1B, SRSF4, UNC13B, APP, UNC13A, PAN3, RPL8, CLIP1, CUL3, FBXO11, BCAS1, PAPSS2, TPM1, TM9SF3, MTCL2, RALGPS2, SLC39A11, SPPL3,
NTN4, MIS18BP1, SND1, ORC3, BAZ2B, PHLDB2, LRP10, MACROD2, PPP2R5C, DIAPH1, RARS1, GPCPD1, PRKDC, TTC17, P4HB, ARHGAP32, ST6GAL2, CACNA2D1, FA2H, CCNY, PUM2, RPS7, FOXP1, AKAP9, ZMYND8,
EIF4A1, CEP170, TNKS, RUFY2, SRPK2, NRG1, PTGR1, HIP1, EXOC6, GPD2, RPS6KA3, TRIO, DOCK1, RGS20, SLC12A2, PXDN, SFTPA2, TOM1L2, SLC7A11, ATXN2, MEF2D, AARS1, RPH3AL, MAGI2, PUM3
